Gene set: CPC014 NEU 24H-BRD-A20697603-10.0
Species: Homo sapiens
Database: Enrichr library LINCS L1000 Chem Pert
Set type: genes differentially expressed after treatment with a drug or compound
Resource: https://clue.io/

Up-regulated or higher (78):
ADRA1A, SPINK2, ABCA1, BSPRY, IGFALS, PHGDH, BMP15, PTPRJ, TRAF5, HNRNPH2, SRC, AGO2, POLG2, TFDP1, HDAC6, HSP90B1, LPGAT1, GNAT1, RFX1, FXYD3, GDI2, EPB41L3, BTF3P11, SPPL2B, ADAP1,
ALDOB, NQO2, MELK, FNBP1, NALF2, PLXDC1, SLC3A2, JPT2, RASGRF1, AQP1, BBS4, EIF4E2, ITGA2B, NREP, SLC29A1, ESR1, FAM234B, ANK2, NR0B2, NR0B1, SOD2, COPZ1, DICER1, EDA2R, CORO1A,
AKAP13, KLF9, ACAA2, GAS2, OLFML2B, PLSCR2, ADD3, CTRB2, WSB2, ATP2A3, NOSIP, RNASEH2A, PTK2B, PRL, RBM15B, SSTR3, RPL18, VIPAS39, EID1, RIMS2, PPP1R14B, CA4, IGF2R, PLXNA1, HNF4G,
HSPH1, ZNF586, DLEC1

Down-regulated or lower (88):
ELK1, ARHGAP33, IL1R2, PYY, APLNR, ARPP19, DNAH6, DDR1, BNIP3L, ARHGAP32, S100A4, CYP2A7, PMP22, CYP2A6, ID4, BAD, STAMBP, PIK3R4, DCAF13, OXA1L, TMEM243, CALM3, SRC, H3C3, BTBD3,
CAMK2B, AP3S2, CALU, CD36, ATG12, CFAP410, PXN, IDH2, CDC14A, SKP1, ZNF862, COL4A3, APOF, GRB10, ELAC2, CCDC170, EPAS1, FGF2, STK10, KDM5A, ASPH, CREB1, HBB, ATG4A, EFNB2,
GABRR2, MTFR1, BAX, CACYBP, JADE2, ALDH6A1, EFCAB11, TM9SF1, EPS8, HNRNPL, EEA1, GAPDH, ABCF2, AICDA, ADM, CALM1, ALPG, PIK3C2B, CELSR3, NPBWR2, FGA, ILK, ZNF83, LMF2, EIF1AX,
CCDC81, IFT122, HRH3, ZNF821, DENND3, FAM182B, HIGD1A, TPD52L2, ALDH4A1, CIZ1, ACSL1, CALR, ARL3
